Gene set: GSE123658 Healthy-vs-T1D Hs WholeBlood
Species: Homo sapiens
Database: Enrichr library Diabetes Perturbations GEO 2022
Study: GSE123658
Set type: genes differentially expressed in disease samples or models against controls
Resource: https://appyters.maayanlab.cloud/#/Gene_Expression_T2D_Signatures

Down-regulated or lower (76):
ACVR1C APOOL AXL BOLA2 CADM1 CAMK2B CELF4 CHST5 COL8A1 CXCL14 DAW1 DCD DEFA1B DPP6 DPPA4 EGFL7 EIF3CL EMX2 EYA1 FAM107A FGF23 FGF8 FOXQ1 GMFB GP1BB
GPM6A GPR15 GPR85 GYPA HBM HBQ1 HLA-DQA2 HLA-DRB4 HMMR HOXB7 KIR2DL3 KLF15 KLLN LMO3 LPAR4 LRRC37A LRTM1 MICU3 MSX1 MYOM2 NEUROD1 NOG NOX1 NPIPA5 NUTM2A
PAQR9 PCSK1N PDGFA PITX1 PRRG3 PSG2 RALYL REG4 RFPL4A RPL36A-HNRNPH2 RPS26 SCUBE1 SEMA6B SHC2 SLC25A48 SLC35G3 SLITRK2 SOX11 SPX STC1 SYT14 TBR1 TFAP2C TMEM121 ZFHX4
ZNF302
